Epalrestat
Homo sapiens, Enrichr library LINCS L1000 Chem Pert Consensus Sigs

Set type: genes differentially expressed after treatment with a drug or compound
Resource: https://maayanlab.cloud/sigcom-lincs/#/Download

Up-regulated or higher (242):
HSD11B1, SLC2A3, PTPRZ1, IL1RN, MAN1C1, DKK1, RGS2, CHEK1, HSP90AA1, S100A9, EXT1, HEY1, PAK1, CDC20, SDS, FABP5, HS3ST3A1, STIP1, LMO4, ST14, SPRR3, MEIS2, FOXG1, SNAP25, HSD17B6,
RGS4, CXCL6, ST8SIA1, FGFR3, FKBP5, PRNP, CRYM, BCL11A, HEBP1, SIRAL2, SAT1, COL3A1, AHCYL1, PPP2CB, IKBKE, PSD3, ARCN1, TNFSF10, SOSTDC1, PEG10, ARNT2, DKK3, TPP1, AMIGO2, HERC6,
SMCO4, CHST7, HNRNPC, PRF1, SERPINA3, TPM2, METRN, PTGIS, HSP90AB1, MPHOSPH8, PDE4B, STT3A, NUSAP1, ATP11B, RRAS2, AQP1, ANOS1, MNAT1, EPCAM, CTSV, TNFSF13, PPL, KRAS, ST6GALNAC5, OXTR,
CEMIP, GPC4, DPYSL3, ALCAM, PDP1, BRD7, TAPBP, DEPDC1, SLC1A1, TNFRSF11B, GREM1, SLC39A14, SPATS2L, ZFPM2, IFITM3, CXCL1, LGALS3, AKR1C3, CAPNS1, TAC1, THBS2, RBMS1, BPHL, APOC1, CHPT1,
CFB, GPX4, ACE2, CSRP2, TCTN1, GNAS, TCEAL2, CALB1, EIF2S3, CEMIP2, RND3, SULF1, FILIP1L, TRIM14, GALNT7, MALT1, ZNF589, CEP57, COL8A1, ZNF395, SARAF, SPTSSA, TARBP1, SERPINF1, SLC25A13,
RAB23, FBXL12, HK1, AMACR, GATA6, COCH, FGF2, MED24, BCL6, PLAUR, DDX17, ALDH2, DCXR, STC1, GRB7, KIF14, CXADR, CDK2AP2, DDX42, GSDMB, SPARC, PDE8B, DPP4, GSTA1, RAB21,
CD200, LIMA1, APOA1, NTS, SH3GL2, KRT18, PITX2, YAP1, BIK, PLBD1, GABARAPL1, SEMA3C, APEX1, FASN, ARPC1B, ZBTB18, COBLL1, LRRN3, PLXNB2, IL17RB, PUF60, S100A8, RBL2, SLC5A6, LYST,
SERPINE2, DIO1, NMU, TSC22D1, SCN3B, PSAP, CD74, KRT13, SPRED2, DDX10, SORL1, PSMD3, DNAJC6, DSP, AK5, IFIT1, RAD23B, GPM6A, GLUL, SLC37A4, KPNA2, ATP6AP1, PNN, HDGFL3, AQP3,
PBLD, DAXX, LTF, AK4, GADD45A, ENO1, SFRP4, APLP2, HNRNPL, LASP1, BAG2, SNCA, MICAL2, S100A7, CARMIL1, DHRS3, SOCS2, MSL1, S100A10, SYT1, PRODH, BCAT1, MAOB, ACOT7, DEPTOR,
TACSTD2, STXBP2, TPI1, HMGA1, CAPN2, FSD1, SMARCA1, CNR1, GPRC5A, SMYD2, ANXA1, S100A6, AP2M1, PGAM1, FXYD3, TEAD4, FZD7

Down-regulated or lower (245):
IDH2, FRZB, S100P, RABAC1, SLC26A2, TMEM176B, C2CD2, DUSP1, MEOX2, QPCT, OLFML2A, CRYBG1, APH1A, ORMDL2, PTP4A3, FADS1, PDE8A, DDX3Y, SMOX, AMD1, TMED3, HOXB5, POU2AF1, FAF2, SACS,
IGFBP4, GRB10, GALNT12, RRAGD, ZDHHC4, COL17A1, MMP7, C1QA, HIP1, SERPINB2, ATP7A, CLEC2B, RGS3, GSTM3, CLTB, MGLL, CTSZ, MRPL34, GLTP, CD248, FXYD2, TIPARP, NOVA1, UBE2E1, CPB1,
GPX3, CD40, CD3D, SUB1, CEACAM6, PALLD, COXFA4L2, SMTN, TIMM22, HEBP2, SLC39A8, AGR2, TPRKB, RRAGA, ALOX15B, GALC, CKMT2, DPM3, MYLK, CA12, CD69, TNFRSF17, HERPUD1, KIF1A, HAL,
EEF1A2, CCL4, PDZD8, DHRS9, HSD11B2, RALA, TP53I3, RNASET2, CD44, FKBP1B, LAMB1, RPS27L, BTBD3, CP, BEX3, MFAP2, SLC7A1, INAVA, CLGN, PRKAB1, CDK2AP1, COL9A3, ATF3, MARCKSL1, ADGRG2,
DLD, SAMSN1, GNG11, TSPAN8, TUBA4A, TCN1, KRT1, FLG, PXMP2, PLA2G2A, GCNT3, MZB1, PPARG, SNRK, ARHGDIB, ESR1, PVALB, TMEM164, HOXC4, AHNAK2, TFF3, CLCN4, PPBP, LTBP1, PGF,
TCFL5, ZMIZ1, GPER1, GABRE, PLAC8, CYP26B1, NEBL, ACKR3, MT1M, FADS2, CTSD, PIKFYVE, TLR4, BCAS1, CDKN1A, CXCR4, HSPB8, FZD2, PMEPA1, CPM, ENDOD1, DUSP6, RTN2, HOMER2, XYLT1,
GMFG, AOC1, DUSP22, PRKAR2B, LY96, FKBP11, KLK1, CASP7, OLFML2B, EPB41L3, COL4A2, PXN, KDM5D, SNAI2, ZBTB20, JADE2, SRC, PTK2, ZNF185, MUC5B, TGFA, STIMATE, RPA3, NMB, HLA-DQA1,
SF3B5, RRP12, RPS4Y1, RWDD1, SLC75A1, TMEM176A, FBXO2, C1QB, CIT, ZNF432, KRT14, HPGD, IPO13, DLK1, MYOT, RARRES2, CGRRF1, MBOAT7, PPIF, TUBA1A, PCP4, ASS1, EIF1AY, HEY2, HOPX,
TNNT3, PNP, CHAC1, ITM2C, GSTA4, RELB, ABCG1, IL11RA, SMPDL3A, TNNT1, PTK2B, TLE2, MT1X, MXRA8, MBP, NFATC3, ZSCAN18, ITIH5, LXN, SLC2A6, LMNA, TPPP3, IGF1R, TESC, MMP11,
MB, MCUR1, SLC31A2, UBR4, TSPAN1, SYNM, TIMP4, ERLIN2, LYPD1, CDA, HMOX1, SNCG, TSPAN7, MAPT, ICAM2, PRAME, PRSS3, RNASE1, FOS, ACAT2
